CPC018 HT29 6H-ciglitazone-10.0
Homo sapiens, Enrichr library LINCS L1000 Chem Pert

Set type: genes differentially expressed after treatment with a drug or compound
Resource: https://clue.io/

Up-regulated or higher (13):
RAB11FIP2, SMC1A, QTMAN, MSH6, PTK2B, ARID4B, ARFGAP1, TMEM230, RFX1, ADSS2, RBMS1, SPINK2, ICAM3

Down-regulated or lower (5):
- BHLHE40 (basic helix-loop-helix family member e40)
- ZNF148 (zinc finger protein 148)
- BAG3 (BAG cochaperone 3)
- CASP10 (caspase 10)
- MTCL1 (microtubule crosslinking factor 1)
